Entrectinib Neuroblastoma Xenograft Model GSE141636 1
Homo sapiens, Enrichr library RNAseq Automatic GEO Signatures Human

Study: GSE141636
Set type: genes differentially expressed between conditions of a GEO RNA-seq study

Up-regulated or higher (250):
ZNF268, CDH24, WDR86, RAB11FIP5, EXOC4, NPY2R, BCL2, TCEANC2, ST6GAL1, N4BP2L1, MAOA, CNTN1, ARMC12, MAT2B, AASS, NOXA1, CUBN, MBTD1, GPRC5C, SEMA4A, VASH2, PRR16, TLN2, THAP2, RC3H1,
ADGRL1, HDAC5, ZNF345, ESYT3, CES4A, ATP1B2, SMAD9, ID3, KCNAB2, PER3, KLHL24, ZC3H12B, GATA3, PCDH1, SLC13A4, FRAT1, SLITRK6, LRRN3, NFE2L3, MXRA8, ZBTB37, ABRAXAS1, CCNG2, TRMT13, PLIN5,
NR3C2, RAPGEF3, SH3YL1, CYLD, CACNB2, HFM1, ZNF117, ZNF225, OSGEPL1, SOX11, ZNF286B, FBXL20, PCDH17, TBL1X, LRRC37A17P, SH2B2, FOXN3, CEP44, YPEL1, ABCA5, MAGI2, KIF26B, ADCYAP1R1, ZKSCAN8, AMT,
FAT4, CD46, NLGN4X, FGFR4, SEMA3C, ZNF793, PCDH9, CARF, SEMA5A, H1-6, TLX2, RFPL1, PCDHA3, SLC2A4, FAM107B, RCOR3, IRF2BP2, ANGEL2, ZNF610, ZBTB44, DQX1, CREBL2, PEAK1, ZNF397, MYO1D,
ZNF789, RBMS3, DUXAP9, ZNF333, RP11-291L22.9, PTCH1, PREX1, MEX3B, INPP4B, PLXNA4, PTX3, HMBOX1, ADGRF1, NKD1, ZNF697, GRK3, UBE2QL1, ATP11C, GTF2IRD2B, ASCL1, BBC3, AL592183.1, HIF3A, ZNF667, ADAM10,
RIN2, SULF2, SLC44A5, SATB1, SV2C, JMY, CAPS, PDCD4, TFDP2, NSUN7, FAM117B, ERICH3, GCLC, DNAH1, ST8SIA2, GRID1, ZNF605, ADAMTS1, TRIM66, TAF1, NR4A3, ID2, FAAH, RTN4RL2, ZCCHC18,
TMEM204, TBX3, PTEN, HAPLN4, RPS6KA5, PURB, ATOSA, MTURN, MYRF, CHRM2, PIAS1, PJVK, ZNF445, ANKRD10, ADAMTS5, FAM151A, PDE4A, ZNF766, LINGO2, GRIP2, TRIM7, RORB, C12orf42, PLXNA1, TSNARE1,
ZNF548, ZNF285, COQ8A, TBX2, SDC2, FRAT2, DENND11, RSBN1L, C7orf25, IBA57, ARSD, ERV3-1, CLCN3, NR1D2, GARNL3, CILK1, MST1L, NLRC3, CCDC80, CUX2, RMDN2, ADGRL3, IGFBP3, NBEAP3, ZNF253,
AKAP9, IGFBP5, MYO10, PRSS35, RSF1, SPOPL, ZFC3H1, HSPG2, SCYL3, ZFP14, DSE, DTWD1, RGS3, PIK3CA, CCDC180, ABAT, NDRG2, ADAM21, TEAD1, SLC37A3, PCMTD2, RP11-894J14.5, ZNF181, CCDC146, ARID5B,
TNFSF4, SCN2A, KLHL7, APBA1, RAI2, ZC3H6, OBSCN, AKR1C1, HDAC9, TRIP6, BX255923.2, MBD5, TMEM106B, DOCK4, KCNH1, CDH18, MEIS2, SLC16A9, TMT1A, KDM7A, NRIP1, PCMTD1, GTF2IRD2, ZBTB25, PRKAR2B

Down-regulated or lower (250):
PFKFB4, MPC1, IL4R, ADAMTSL2, RPN1, NEUROG2, SLC25A4, UBE2F, ATP2B3, HSPA8, XYLT1, RDH11, RBP3, C1QL3, NHERF1, HACD2, FUCA2, TOX2, PGK1, NIPA1, AZIN1, PAM, CDH20, CAP1, CRELD2,
DOCK9, ADARB2, RAB6B, POFUT4, PHLDA1, PDLIM5, DNAJC5, MANF, CNTNAP5, PTGIR, SLC25A10, MTFP1, LHX9, GDF10, FNTB, SYNGR3, SH3RF3, PLOD1, CAMKK1, BMP4, ABTB2, RAMP1, NECTIN1, SLC18A1, AK4,
CACNA1D, SPATA12, KCNH7, RFLNB, CHRM3, EFR3A, PXDNL, NELFCD, INHBA, RRAGD, AQP3, DUSP7, PHYHIP, PCSK6, PLP2, PHLDB2, P4HA2, DKK3, ARPC2, NR3C1, DUSP3, TMEM51, ATP6V1B2, ARL2, CALR,
COL12A1, JSRP1, DNAJC3, CLSTN2, DUSP5, GGT5, STX3, HIGD1A, ACLY, NPTX2, IKZF1, SLC35D3, HSPB1, TRHDE, PRMT2IP, PUDP, PLS1, CBLN4, NPPA, PIEZO1, FRMD3, EDEM1, PGAM5, FZD5, HSPA5,
FLNC, DAND5, CARTPT, MNMIP1, NAV2, EBP, PGM1, TAGLN2, IFITM10, RELL1, NANOS1, HES6, DBNDD2, USP31, HYOU1, PALLD, DACH1, SLC44A3, LRRC59, TSPAN9, DDAH1, CYGB, CDK2AP2, EGFLAM, SREBF1,
OSBPL3, SYNGR2, SCN1B, SETBP1, PARP9, SMCO4, PTPRJ, ARID3B, GPRC5B, RTL8C, ITPR2, HS3ST2, GADD45GIP1, ATL1, SLC1A1, RNF19A, GPI, RP11-295K3.1, SCRN1, KCNB2, APLN, TPPP3, INHBE, HIC1, PPFIA4,
PDIA3, CBLN2, GPR176, GALNT18, LPCAT3, RAB26, BCRP3, BHLHE40, CLPTM1L, ATP2A3, RGMB, PDIA4, ALDOC, KCNQ3, SAMD4A, CPEB2, NBL1, BMP7, RPL21P109, KCNJ2, TMEM158, ASIC1, P4HA1, NECTIN3, FGF11,
DRD2, CABP7, AFAP1, RASSF3, SLITRK1, SLITRK3, RPRM, ASS1, SRPRB, PI15, CCDC167, DAG1, BCAR1, TNS3, ITPK1, TSPAN15, TPI1, USP18, TWF2, WIPF1, NEBL, GNG8, EBF3, SALL1, RASSF1,
ELFN1, XBP1, BNIP3, SLC25A22, NOS1, GRIN2D, MRPL36, OAZ2, HRAS, SNCA, KRT80, TNIP1, SHB, INSM1, CD177, CD151, PRDX1, RPL23AP94, POLR2L, TOM1L1, RP11-483E23.4, F3, RAP1GDS1, SLC2A6, LDHA,
HSPA12A, EPHA8, GALNT16, FRAS1, SUSD2, ACSL3, SFMBT2, HIVEP3, LSP1, ECE1, INS-IGF2, SDF2L1, VSTM4, OPRD1, GPR139, IGFBPL1, ANXA2, PTER, STARD13, PCBP4, HRK, USP47, CLTC, ENDOD1, SLC44A3-AS1
